Organism: Homo sapiens
Source: Harmonizome dataset CMAP Signatures of Differentially Expressed Genes for Small Molecules
Set type: small molecule perturbation
Association: gene-small molecule associations by differential expression of gene following small molecule perturbation
Measurement: gene expression by microarray

Increased expression (100):
- ACAA2 (acetyl-CoA acyltransferase 2)
- ACOT11 (acyl-CoA thioesterase 11)
- ALDH6A1 (aldehyde dehydrogenase 6 family member A1)
- APAF1 (apoptotic peptidase activating factor 1)
- APC (APC regulator of Wnt signaling pathway)
- AQP4 (aquaporin 4)
- ARHGAP28 (Rho GTPase activating protein 28)
- ASCL1 (achaete-scute family bHLH transcription factor 1)
- ATP6V0A1 (ATPase H+ transporting V0 subunit a1)
- BCL11B (BCL11 transcription factor B)
- BIRC3 (baculoviral IAP repeat containing 3)
- C11orf16 (chromosome 11 open reading frame 16)
- C8A (complement C8 alpha chain)
- CANX (calnexin)
- CASP4 (caspase 4)
- CBS (cystathionine beta-synthase)
- CCN1 (cellular communication network factor 1)
- CD1C (CD1c molecule)
- CDH6 (cadherin 6)
- CLCN4 (Cl-/H+ antiporter 4)
- CLDN1 (claudin 1)
- COPE (coat protein complex I subunit epsilon)
- CSF1 (colony stimulating factor 1)
- CXCL1 (C-X-C motif chemokine ligand 1)
- CXCL5 (C-X-C motif chemokine ligand 5)
- CXCL8 (C-X-C motif chemokine ligand 8)
- CXCR4 (C-X-C motif chemokine receptor 4)
- DCLK2 (doublecortin like kinase 2)
- DDO (D-aspartate oxidase)
- DENND3 (DENN domain containing 3)
- DIO2 (iodothyronine deiodinase 2)
- DNAI4 (dynein axonemal intermediate chain 4)
- ERO1B (endoplasmic reticulum oxidoreductase 1 beta)
- ETS1 (ETS proto-oncogene 1, transcription factor)
- FGF5 (fibroblast growth factor 5)
- FLT3LG (fms related receptor tyrosine kinase 3 ligand)
- FRMD4B (FERM domain containing 4B)
- GPR176 (G protein-coupled receptor 176)
- GPRC5B (G protein-coupled receptor class C group 5 member B)
- GPX3 (glutathione peroxidase 3)
- HFE (homeostatic iron regulator)
- ICAM1 (intercellular adhesion molecule 1)
- IFFO1 (intermediate filament family orphan 1)
- IL1B (interleukin 1 beta)
- IL23A (interleukin 23 subunit alpha)
- IL6 (interleukin 6)
- IL7R (interleukin 7 receptor)
- INHBA (inhibin subunit beta A)
- INSIG1 (insulin induced gene 1)
- KCNS1 (potassium voltage-gated channel modifier subfamily S member 1)
- KMO (kynurenine 3-monooxygenase)
- KRT37 (keratin 37)
- KYNU (kynureninase)
- LAMC2 (laminin subunit gamma 2)
- LIPG (lipase G, endothelial type)
- LOXL3 (lysyl oxidase like 3)
- LRRC37A4P (leucine rich repeat containing 37 member A4, pseudogene)
- LRRN3 (leucine rich repeat neuronal 3)
- MARK2 (microtubule affinity regulating kinase 2)
- MBNL3 (muscleblind like splicing regulator 3)
- MFAP3L (microfibril associated protein 3 like)
- MLXIP (MLX interacting protein)
- MMP13 (matrix metallopeptidase 13)
- MRC2 (mannose receptor C-type 2)
- MRTFA (myocardin related transcription factor A)
- MYBPC3 (myosin binding protein C3)
- NCOR2 (nuclear receptor corepressor 2)
- NF2 (NF2, moesin-ezrin-radixin like (MERLIN) tumor suppressor)
- NFKBIA (NFKB inhibitor alpha)
- NHERF2 (NHERF family PDZ scaffold protein 2)
- NNAT (neuronatin)
- OLR1 (oxidized low density lipoprotein receptor 1)
- PDE4DIP (phosphodiesterase 4D interacting protein)
- PMFBP1 (polyamine modulated factor 1 binding protein 1)
- PPFIA4 (PPFI scaffold protein A4)
- PRORP (protein only RNase P catalytic subunit)
- PTAFR (platelet activating factor receptor)
- PTGS2 (prostaglandin-endoperoxide synthase 2)
- PTPN22 (protein tyrosine phosphatase non-receptor type 22)
- RELB (RELB proto-oncogene, NF-kB subunit)
- SAMD4A (sterile alpha motif domain containing 4A)
- SERPINE1 (serpin family E member 1)
- SLC7A1 (solute carrier family 7 member 1)
- SRRT (serrate, RNA effector molecule)
- TAF1C (TATA-box binding protein associated factor, RNA polymerase I subunit C)
- TAF4B (TATA-box binding protein associated factor 4b)
- TGFB2 (transforming growth factor beta 2)
- TNFAIP2 (TNF alpha induced protein 2)
- TNFAIP3 (TNF alpha induced protein 3)
- TNIP1 (TNFAIP3 interacting protein 1)
- TTLL3 (tubulin tyrosine ligase like 3)
- TUBA3C (tubulin alpha 3c)
- UGCG (UDP-glucose ceramide glucosyltransferase)
- VCAN (versican)
- ZBTB20 (zinc finger and BTB domain containing 20)
- ZER1 (zyg-11 related cell cycle regulator)
- ZFP36L2 (ZFP36 like 2 zinc finger CCCH-type)
- ZNF24 (zinc finger protein 24)
- ZNF500 (zinc finger protein 500)
- ZNF609 (zinc finger protein 609)

Decreased expression (93):
ABCA3 ACTMAP AMT ARL14 BICRA C1orf159 C22orf46P CASP5 CCP110 CEL CIAO3 CIDEC CLUHP3 CNIH3 DDX31 DENND1B DYNC1I1 EMSY ENDOG ERMAP F2RL1 FAM186A FANCL FGF13 FKBP1B
FLRT3 FLT4 GALK1 GALNT12 GMPR GPNMB GRAMD1C GRAMD4 GRIP2 H2AC18 H3C1 HAMP HOXA1 HSD17B2 HSD17B8 IFT22 IL36RN INCENP JHY LIME1 LIN7B LOC100287590 LYPD3 MBL1P MTERF4
MTHFSD MXD3 MYO1F NAALAD2 NCS1 NDP NOL12 NRTN NSUN6 OR2F1 OR7E47P PCOTH PDK4 PIK3R2 PLA2G7 PRF1 RAC3 RPL13P5 RWDD3 SCAMP5 SCML2 SCN10A SLC3A1 SMA4 SMR3A
ST3GAL5 TAF15 TENM4 TIAM2 TM6SF1 TRMT9B TUBB2B USP18 WDR62 ZBTB33 ZC2HC1C ZFYVE16 ZNF408 ZNF529 ZNF552 ZNF702P ZNF770 ZNF816

Gene list: profenamine-6697
